Experiment: SETDB1 KO MOUSE GSE28593 CREEDSID GENE 2205 DOWN
Species: Mus musculus (genes given as human orthologs)
Database: ChEA3 benchmark signatures
Content: genes that go down after a single transcription factor is knocked out, knocked down or overexpressed (GEO study)

Genes (130):
OLIG2, TRIM43, TET2, PHC1, PRDM14, CENPM, ANKRD35, FEZ1, ACCSL, VEGFC, SLC43A1, SNHG3, MCF2, CCDC160, B4GALNT4, KLF4, HIRIP3, PRMT8, PTCH2, BDH2, TCF15, LRRIQ4, LRRC34, CRIPTO, FAM81A,
SLC7A3, RASGRP2, TCL1A, SFRP1, PDGFC, POLR1B, TRH, EXOSC5, FGF4, ZIC3, SLC29A1, LRRC2, SPRY4, QTRT1, CHGA, EXOC3L1, ALPL, LAMA1, NFATC2IP, TET1, GCSH, PLA2G10, ZBTB8A, TEK, SLC5A1,
TNFSF13, SGK1, ZFP57, ANO9, MT4, CBR3, POU5F1, NR0B1, POU4F2, CALHM6, CRISP1, MYL11, GSTA4, DPYSL3, INHBB, GBX2, KLF2, CAPSL, ESRRB, GDF3, SPTA1, GLI1, MORC1, MYO1F, TRIM2,
GLI2, OLIG1, ENAH, HCK, NODAL, MLANA, ERAS, HAL, KIT, FBP1, BCKDHB, NEFH, RPP25, JAM2, PDCL2, GFPT2, NEUROD1, AK7, ENOX1, STMN2, CALML4, LY6G6E, NANOG, TDH, ETV4,
STAT4, CCNO, SOX2, ELOVL6, MYCN, CALCOCO2, NTN1, FOXD3, APEX1, MYBL2, PORCN, HSD17B14, AQP3, SLC6A15, HPDL, RANGRF, COBL, APELA, CATSPERZ, GPX2, FGF17, APOA2, ZBTB45, SAA3P, EGR1,
PIPOX, IFITM1, CHEK2, EGFL6, XKR5
